# AD-99-SN88_0.1uM

Organism: Homo sapiens
Source: Harmonizome dataset NIBR DRUG-seq U2OS MoA Box Gene Expression Profiles
Set type: drug perturbation
Association: gene-drug perturbation associations by differential expression of gene following drug perturbation
Measurement: gene expression by RNA-seq

Dose=0.1uM, Bisindolylmaleimide I, Leucine-Rich Repeat Kinase 2 (LRRK2;Dardarin) Inhibitors;Protein Kinase C (PKC) Inhibitors;CDK4/Cyclin D1 Inhibitors targeting CCND1, CDK4, PRKCG, PRKCH, PRKCI, PRKCZ, RPS6KA1, RPS6KA2, RPS6KA3, RPS6KB2, LRRK2 (Novartis, 2396)

Increased expression (7):
- CSDE1 (cold shock domain containing E1)
- DDTL (D-dopachrome tautomerase like)
- SF3B6 (splicing factor 3b subunit 6)
- DENND5A (DENN domain containing 5A)
- PPDPF (pancreatic progenitor cell differentiation and proliferation factor)
- RPS14 (ribosomal protein S14)
- DESI2 (desumoylating isopeptidase 2)

Decreased expression (15):
SERF2, PSPH, SEZ6L2, NRF1, RHOC, PWWP2B, KAT2A, LY6E, ZNF747, PRMT5, NDUFAF8, MCM3AP, SPHK2, EIF4ENIF1, MCRIP2

Link: https://pubchem.ncbi.nlm.nih.gov/compound/2396
